Organism: Homo sapiens
Source: Enrichr library LINCS L1000 Chem Pert
Set type: genes differentially expressed after treatment with a drug or compound
Resource: https://clue.io/

Up-regulated or higher (76):
ABCD3, ACO2, ADAMTS7, ADRA2A, ADRA2B, AKR1B1, ALOX5AP, ANGPTL2, ANKRA2, APEH, APOE, AQP1, ARID5B, ATP11A, BBS4, BCAP29, BEX4, CA14, CA4, CALU, CAPN10, CARMIL1, CDT1, CHD8, CORIN,
DCAF11, DCT, DTNB, EED, ELAC2, ELOVL2, EYA2, FRY, GJD2, GLS, GRM5, HDAC6, HNRNPAB, IFNA2, IGSF9B, IKBKE, INPP5K, ITCH, ITGA2B, ITGB5, JPT2, KCTD5, KIF5C, LHCGR, LINC01565,
LRPAP1, MYOZ2, NABP1, NEU2, NOSIP, NPAS1, NPAS2, NQO2, NUSAP1, PPP1CA, PPP1R26, PPP2R5C, PRR14, PTPN22, RAB3GAP1, RASA1, SH3BP5, SMYD3, TAF6, TANC2, TNPO2, UBQLN2, UTP14A, WFDC8, ZNF821,
ZWILCH

Down-regulated or lower (46):
AMACR, ANKRD2, CALM1, CBLL1, CENPC, CHIC2, CTSD, DAXX, DICER1, DNAH3, DNAJB5, DOCK6, DVL1, EML3, FBXO11, FRS2, HFE, HLA-DRA, HOXD10, HRH3, HSPH1, ICAM3, IGHM, INTS9, KIF2A,
KRIT1, KXD1, MELK, MTCL1, NPBWR2, NR2F6, NUP188, PIK3C2B, PMP22, PMPCA, PNLIPRP2, PRR5, RARB, REEP4, RFC2, SKIC2, SNHG20, SOX11, ST3GAL6, YWHAQ, ZNF586

Gene set: CPC004 HEPG2 6H-proscillaridin a-10.0
